Gene set: GGPS1
Species: Homo sapiens
Database: Harmonizome dataset CM4AI KOLF21J CRISPRi Gene Perturbation Atlas
Description: geranylgeranyl diphosphate synthase 1. This gene is a member of the prenyltransferase family and encodes a protein with geranylgeranyl diphosphate (GGPP) synthase activity. The enzyme catalyzes the synthesis of GGPP from farnesyl diphosphate and isopentenyl diphosphate. GGPP is an important molecule responsible for the C20-prenylation of proteins and for the regulation of a nuclear hormone receptor. Alternate transcriptional splice variants, both protein-coding and non-protein-coding, have been found for this gene. [provided by RefSeq, Sep 2010] (NCBI Entrez Gene Database, 9453)
Set type: gene perturbation
Association: gene-gene perturbation associations by differential expression of gene A following perturbation of gene B
Measurement: gene expression by RNA-seq

Increased expression (390):
PEX11A, TOLLIP, ZNF165, TMEM41A, UBL7, PLP2, EME1, TPGS1, NLRP12, RUNDC3B, LHFPL1, ERN1, KBTBD6, CEP85, RASIP1, MNMIP1, MYNN, ATAD2B, LEF1, GREB1L, ITPKC, GALNT16, ZNF517, C1orf56, JUN,
CSPG4, HSF5, NEK11, MPZL3, ULBP3, MANSC1, LRRC45, MTMR8, SLA2, CLDN18, LDHC, LPCAT4, DTX3L, GIPC2, CYP3A5, LGALS8, RNF6, CA13, RRP8, EEF1A2, PLPP6, GALR1, TRIM9, CFAP77, ALDH5A1,
C2orf42, KLKB1, RIGI, MOXD1, LRCH1, SEC24D, ZNF555, ZSCAN22, LEFTY1, EGFL6, C5orf63, SLC9C2, LCN15, DHX58, WDR81, ADHFE1, TRDN, BAHD1, PARP9, SLC6A1, CDH6, FOXO3B, SLC6A3, ZNF502, KCNIP2,
AKAP14, SLCO1B1, VWA5B1, GPR162, A4GALT, OGDHL, SPOCK2, SYDE1, ZNF667, APLN, LRRC56, PTGES3L, KCNJ3, BMP8B, CACNA1A, VAMP1, CACNA1I, PLXNB2, OLIG2, CHGB, AKR1C1, FABP6, ZNF883, DIRAS1, TBX15,
ERN2, B3GALT2, LYST, NOXO1, OXTR, WNT3A, TNFAIP3, ZNF469, HGF, HES4, IRAK2, KCNB1, BOLA2B, TOMM20L, HES3, ZNF233, SIRT6, CD72, AHNAK2, GLP1R, GPR37, PUS10, GRAMD4, GPX2, BEND5,
OTOA, HEYL, MYZAP, FASTKD5, BCO2, BST1, IMPG2, RASD2, FCMR, DOK3, SFT2D1, ZNF79, ELFN1, RADX, SPACDR, VXN, LHFPL7, CFAP73, DYNLT2, H2BC8, IL6ST-DT, LOC107985101, PHETA2, C1QTNF12, DERPC,
BICRA, PRXL2C, MYOCOS, H2BC12, BRD3OS, POU2AF3, CFAP300, TBC1D3I, CCDC66, NYAP1, MIER1, C1QL2, SCRG1, OAS3, PTPRJ, C5orf58, CLDN1, IRF6, HHEX, SMPDL3A, FA2H, ZNF287, HRH3, TMPRSS11D, LURAP1,
TSSK3, OVGP1, ANGPT4, SERTAD4, OLAH, CXCL14, CCR9, GSN, C2, BEST2, FAM133A, PYROXD2, CDC42BPG, SYT12, SPDYA, SPDYE16, ZNF579, BRSK1, HSPB6, GHRHR, AMY2B, SEMA3C, ZNF256, PIWIL4, CSAG3,
C19orf84, DGCR6, PABPC4L, LZTR1, DAPK2, CERS6, NLRC3, RGS17, BCL6B, TIGD1, JAKMIP3, PINK1, F2RL2, SCX, WDR49, TMEM67, TAGLN3, KLF4, KLF9, ERICH6, ZSCAN1, ZNF671, WDR72, GSAP, PSPC1,
ANKRD33, ADIRF, SP100, NRBP2, ZKSCAN4, LIG4, ARHGAP24, FRRS1L, TMEM132E, C8orf58, LRRC36, CYP46A1, KCNC3, PLA2G4A, KDM8, SH2D4A, AFAP1L1, C16orf46, LHX8, DEXI, SCD5, NR6A1, KLC3, DMRT1, RBM20,
FLRT1, ANKDD1B, GALNTL6, CCDC170, PLAC8L1, ARHGAP40, ADCY4, GPR157, CLUL1, NPTXR, ZC3H12A, SPATA32, CNGB3, MROH8, VWA1, SYAP1, SHISA8, TBXA2R, HSD17B8, CDH18, SLC45A1, LRRK2, TCTA, MAOB, ZYG11A,
CCDC106, SPRED2, RELT, NTF3, DCDC2B, SIDT2, SLITRK3, ANKRD46, POPDC3, ZNF641, LANCL3, CHRNA10, MMP14, CPTP, ANXA9, CLVS2, ANXA3, TMSB15B, GMPPB, TUFT1, PADI4, NLRP2, LOXL4, CFAP54, NR4A3,
ZNF763, DGKQ, TWIST2, CDK5R1, TMEM221, TP53INP2, SPAG1, RHOJ, DCHS1, RDH16, PSTPIP1, SLC25A21, RNF141, KISS1R, MUC20, TSC2, HYDIN, DISP2, REEP1, GALNT15, ZNF699, CLPSL1, FGF18, CYP4Z1, IFI6,
KIF25, STARD4, CCDC38, SLC43A2, TK2, NCCRP1, UBTD1, DNAJA4, SLX1B, LGALS4, IL6ST, CYP3A43, MX1, DIO1, MMP21, ARGFX, NT5E, CLCNKA, FBXL20, CELSR2, KDM7A, HDAC5, NSD2, ETV7, MTHFSD,
OR2H2, FKBPL, TEX261, NKAIN4, CTU1, PCNX3, TMEM175, SEC14L4, CACYBP, RPL32, SAMHD1, RPL10A, HNRNPK, SHMT2, EIF2AK4, NDUFB6, ZNF44, POLR1C, IGFBP2, BRCC3, PIK3CA, GIGYF2, SRBD1, MAP3K20, CACNG8,
BCAS3, C9orf40, STXBP3, HDAC3, ZNF618, NEMF, HOMER2, NRDE2, EIF3I, TM9SF3, INAFM2, ESPN, ZNF28, RNF14, HYOU1

Decreased expression (216):
XNDC1N, AMMECR1L, SMAD6, FKTN, TMEM44, TBC1D14, ATG13, PM20D2, COPS5, SPATA6L, TOP3A, TSPO, PAM16, DHRS1, MYRIP, VPS28, PGAP4, MED11, MAP4K3, CENPQ, ZNF730, CCDC28B, GPHRA, LRRC20, ZSCAN5A,
EIF4G1, BSCL2, ANAPC7, NQO2, TRIM71, SYNGR1, BMP4, SLC43A1, ZNF697, TRIM41, AK7, DZIP1L, ADGRG6, WDR5B, TDRD5, STX17, ANKZF1, CD2BP2, ATAD3C, HLA-DOA, CNEP1R1, SPDYE10, GPRASP2, XPO7, TARS1,
POLR1E, PACC1, INTS13, MAP3K1, SLC38A4, EFL1, ATP11B, ATP5IF1, MTERF2, KCTD6, MPPE1, GINS3, WDR82, JAG1, CADPS, PIGF, KLF16, CYP2F1, SPDYE18, KCNAB2, RBM43, RECQL4, NFATC3, NIPSNAP3A, PPP1CB,
CYB561D1, RGMA, ZNF585B, ZNF45, ZSCAN30, DLD, LYPLAL1, RPLP2, EHHADH, MAPK7, GPSM3, IQCK, NBPF19, AASDHPPT, CTC1, CNPY4, RIPPLY3, KBTBD3, HACE1, KIFC3, ZNF514, PYGO2, HNRNPA0, EEPD1, NBPF1,
SPATA33, CDH24, IKBKG, TEAD3, MAPK3, PARD3, SEC14L5, PCDHA12, CRISPLD2, ISY1, HDGF, DNMT1, DVL2, CRYBB1, TNXB, MUC4, ZNF385A, DCTN3, CNPPD1, TAGLN, MYCL, ADM5, CDC42EP5, MCRS1, DNAH9,
TAP1, ZNF418, CDYL2, RFC2, GDI2, PURG, FECH, CHAC2, KIF14, APOC1, TMED10, BRD9, ARHGEF4, SPRY4, PHKG2, USO1, SPCS1, CCDC120, RTL4, NPHP4, TZMP1, AADAT, BRSK2, RAB33B, ZCRB1,
GPX7, YPEL5, ACTN2, SYT13, IQGAP3, RIOX2, MINDY4, ST3GAL4, NEURL4, CUZD1, KIF21B, CHRM2, RAD9A, CORO7, LBH, RSAD1, CAT, GLIS2, FBXL3, NAIF1, NUDT22, MAN2B1, DMAP1, TRIM52, SLC29A2,
MADD, KITLG, SMIM1, SH3GL2, ARHGEF28, FAM20C, FLVCR2, FZR1, TMEM128, FBXL13, VPS18, NDRG3, ARL13B, PPWD1, CARHSP1, MIMS2, ABCC1, HMCN2, ZNF93, YEATS4, ZFR, ETFA, MYG1, DYRK4, CSTF2,
PEX7, ZNF860, TMEM101, TBCCD1, EFCAB10, RNPC3, SLC38A7, PID1, FAAH2, CCDC80, MYL12B, PLEKHM2, PPP4R2, ZNF611, EOGT, UQCRFS1
